Organism: Homo sapiens
Source: Enrichr library Gene Perturbations from GEO
Set type: genes differentially expressed after knockdown, knockout, mutation or overexpression of the named gene
Resource: http://www.ncbi.nlm.nih.gov/geo/

Up-regulated or higher (264):
SEH1L, UQCRFS1, TXNRD1, LYPLA1, TMA7, SNRPF, BICD2, MYC, RRAGA, UBC, GTF2H2C, CNIH1, EEF1A1P9, TALDO1, PGAM1, ATP6V0E1, MT1F, CBX3, MRPS22, MRPS28, HNRNPH2, EIF4E, MRPL33, DDX24, COMMD8,
DPM1, RPL5, OAZ1, PSMB7, ARPC3, MICU2, RPS2, SMS, POM121C, DCAF6, PTMAP5, RPS25, WDR82, TMEM126B, SORD, RPL21, RPS26, RNF11, CDK2AP1, IPO7, MAGEA3, EMC6, SLC30A9, RPL14, G3BP2,
PCNA, GHITM, LOC728825, C1orf174, RWDD3, DSG2, ERH, NOP56, ZNG1F, SKP1, IFIT1, TMEM9B, MT2A, ATP6V1G1, MT1H, PSMB1, RPS27, NDUFB4, EID1, POLR2B, NANS, DDX39A, IRAK1, FTSJ3, WDR3,
PSMD12, EEF1G, ELOVL1, TMEM135, TOMM7, TFRC, NACA4P, RNF7, SRP9, XPO1, VCP, PDHX, ATP5F1B, ADAMTS1, KPNA2, DDX3X, PTDSS1, LRRC59, RPS13, HACD2, HSPE1, TIMCC, SCAND1, RPS24, CCNB1,
ODC1, CNDP2, CHORDC1, SRSF3, UQCRH, HNRNPM, MT1HL1, SOAT1, BZW1, CHP1, RPL9, FTH1P5, RPL27A, SUB1, B2M, TMEM14B, SAT1, CCT6A, GNG10, MRPS16, NDRG1, EIF3M, MIR21, SMNDC1, C1GALT1C1,
RRP1B, VAPA, RPS14P3, EIF1B, DSTN, RAN, MRPS17, RPS15A, SDHAF3, PPA1, HSPA8, RPS4Y1, PSMC5, PARP1, STK39, DYNLL1, EEF1A1, BTF3, NAP1L1, MIR1244-3, RLIM, ADAM9, DHX15, GOT2, GPN3,
ZNF207, MORF4, NDUFS6, TUBA3D, DDX47, UBA52, CKS2, DHRS7, ISG15, RPS7, DHCR24, RPS17, DROSHA, UQCR10, EIF4A2, KARS1, DNAJA2, KDELR2, MTCH1, ATP5PB, SRPRB, HNRNPA1L2, ZMPSTE24, SUMO4, MT1X,
MANF, SERBP1, AHSA1, RPL6, GTPBP4, NACA, TJP1, RPS5, PSMD2, RPS27A, TMEM123, ATP5ME, RPL24, TBCA, H4C3, SNRPB2, SON, RPL10, MAGEA6, UBP1, PAK1IP1, LDHA, YRDC, GYG1, FUBP3,
PSMC6, DNAAF2, DCTPP1, TMF1, HSPH1, SNU13, RPL7, ATP5F1E, SETP4, HSP90AB1, TAF9, MCM6, RBBP7, STRAP, LSM7, CTCFL, MAGEA5P, DNAJA1, PMPCA, DDX5, SARAF, SUCO, NOL7, CCNC, DAP3,
RPL36AL, FOLH1B, COX7A2, LAPTM4A, RPLP1, HSP90AA1, NKX3-1, MAGEA2B, PSMA4, C11ORF48, CNBP, COX7C, EIF4G2, H2AZ1, U2AF1, IFITM1, SRSF2, RPL19, EI24, EMC7, TSPYL1, TMBIM1, HSPD1, SERINC5, IFI6,
PTGES3, SAR1B, HSPA5, IFITM3, CCNH, ARF4, POLR1D, LAP3, SHLD2, HSPA1B, TCERG1, PABPC3, NUCLEOLIN, TIMM23

Down-regulated or lower (336):
AARS1, ACAT1, ACKR3, ADI1, ADNP, AHCY, AKR1A1, ALDH1A3, ALDH9A1, ALDOA, ALDOC, APEX1, APMAP, ARL6IP5, ARMCX6, ARPC2, ASNS, ASS1, ATF3, ATF4, ATP5MF, ATP5MJ, ATP5PD, ATP6V1F, ATXN7L3B,
BAG5, BCAS2, BEX3, BNIP3, BNIP3L, BUB3, CALM2, CAPNS1, CARS1, CD164, CDH1, CEBPB, CEBPG, CENPU, CETN3, CFAP20, CFL1, CHAC1, CHSY1, CIRBP, CKB, CKS1B, CLDN8, CLGN, CMC2,
CMPK1, CNOT7, COPZ1, COX6A1, COX7B, CPNE3, CREG1, CROT, CSNK1A1, CUEDC2, CYB5R3, CYC1, DARS1, DAZAP2, DDAH1, DDIT3, DDIT4, DTL, DUT, ECI2, EEF1D, EEF2, EIF1, EIF2S2, EIF3L,
EIF4B, EIF4EBP1, EIF4H, EIF5, ELOB, ENO1, EPRS1, FADS2, FDFT1, FDPS, FEN1, FIBP, FKBP3, FTH1, GABARAP, GADD45A, GAGE12C, GAGE12I, GAGE3, GAGE5, GANAB, GARS1, GBE1, GCHFR, GDF15,
GINS1, GLRX2, GNL3, GPI, GPX1, GPX4, GRHL2, GSS, GSTM3, GSTO1, GTF3A, GUCY1A1, H1-0, H1-10, H2BC12, HAX1, HDGF, HEBP2, HERPUD1, HK1, HLA-A, HLTF, HMGB1, HMGB2, HMGN1,
HNRNPA1P10, HNRNPAB, HNRNPC, HOXC6, HSD17B10, IARS1, IARS2, IDH1, IFRD1, IGFBP2, ITGB3BP, KLK2, KLK3, KPNB1, KRCC1, LBR, LMNB1, LMO4, LRIG1, LRRC8D, MAPK6, MARS1, MAT2A, MB, MEA1,
MED23, MELK, MEX3C, MMADHC, MRPL3, MTCH2, MTHFD2, MXI1, MYL12B, NAA50, NARS1, NAT1, NDUFA1, NDUFA10, NDUFA13, NDUFA3, NDUFA7, NDUFAB1, NDUFB11, NDUFB2, NDUFB5, NDUFS3, NDUFS4, NDUFS8, NDUFV1,
NFE2L2, NHP2, NIT2, NME1, NOP10, NOP14, NSA2, NT5C2, NUCKS1, NUP43, NUP85, NUPR1, NUSAP1, PACSIN2, PCCB, PCK2, PCLAF, PDCD10, PEBP1, PFDN5, PGK1, PHB2, PHGDH, PHYH, PIGP,
PLPP1, PMAIP1, PMPCB, PNRC2, POLR2G, POLR2J, PPCS, PPP1CC, PRDX2, PRIM1, PRKACB, PRMT1, PRPF19, PRR15L, PSAP, PSMA6, PSMC2, PSMD8, PSMG2, PSPH, PTPRF, PTTG1, RAB13, RACGAP1, RACK1,
RAD51AP1, RAD54L, RB1CC1, RBBP4, RBM15, RBM47, RBPJ, RDH11, RFC4, RGS2, RMDN1, RMI1, RNASEH2A, RNF187, RNPEP, RPA3, RPL12, RPL23A, RPL34, RPL36, RPL36A, RPL37, RPL37A, RPL4, RPL41,
RPL8, RPN2, RPP21, RPS18, RPS21, RPS23, RPS27L, RPS3, RPS3A, RPS4X, RPS9, RRM2, RTN4, RTRAF, SAC3D1, SARS1, SEC13, SEC31B, SEC61B, SELENBP1, SEM1, SHMT2, SLC25A36, SLC25A6, SLC31A1,
SLC35E2B, SLC38A2, SLC3A2, SLC7A11, SLC7A5, SNF8, SNHG32, SNRPG, SP3, SPCS1, SPECC1L, SPOP, SSR2, SSR4, SSRP1, STC2, STRA13, TAF10, TAF15, TARS1, TCEA1, TCF25, TK1, TMEM147, TMEM258,
TMEM267, TMSB10, TMX2, TNFAIP8, TNPO1, TOX3, TPI1, TRAPPC2L, TRIB3, TRIM68, TSC22D3, TSPAN13, TSPO, TST, TUBA1B, TUBB, TUBB4B, TUBG1, TUFM, TXNIP, TYMS, UBE2S, UBL5, UQCRC1, USP1,
UXT, VKORC1, WAC, XBP1, YARS1, YBX1, YIF1A, YWHAZ, ZMIZ1, ZNF146, ZWINT

Set: MED1 OE human GSE41150 sample 36
Study: GSE41150
